Organism: Homo sapiens
Source: Harmonizome dataset CM4AI KOLF21J CRISPRi Gene Perturbation Atlas
Set type: gene perturbation
Association: gene-gene perturbation associations by differential expression of gene A following perturbation of gene B
Measurement: gene expression by RNA-seq

Increased expression (225):
KISS1R ITGBL1 MS4A4A ZNF471 SLC22A14 BRDT CD48 REC114 MYOC CAMK2A KCNF1 SLC26A4 SLC46A2 RAI2 RHOJ HCST GRIN2C HAS1 ADAD2 LOC105378220 LAMP3 ABCA13 LPAR6 CASS4 UGT2A1
MAP6 PNMA8B RHCE IL37 TTC29 H2BW1 SSTR3 NFILZ SPINT3 FAM221B MFAP5 UCN3 FETUB ZNF100 PEAR1 PPP1R2C CCDC198 DPEP2 PKP1 CD163 MDFIC2 GSG1 LOC124902436 OIT3 PODNL1
SPMIP3 RASSF7 PRDM16 LHB GIMD1 MUC20 SETSIP SLC28A2 FAM240C KCNIP3 UBA7 NPIPA6 C3orf22 GUCY2F NANOS2 SPINK7 PLIN4 SCN10A RUNX3 SPRR2F FIMP1 SPDYC C7orf57 TAS1R1 PACSIN2
PNPLA1 SOAT2 FMOD NDP ABCA9 VSIG8 MYPN PROX2 CXCL13 EDAR VIT NRN1 CELF3 KLRK1 TTLL13 ALPG SERPINA10 STING1 NECTIN4 SELP SLC6A4 RNF17 STAT4 EFNB1 ZNF99
ROPN1B ACOT1 SLC1A3 ECM1 DNAJB13 CNTF RAD21L1 OXGR1 CLDN34 CSTA TBC1D10B ANKRD61 SERINC4 KCNK9 LRRC43 PDCD1 TSPAN32 SMYD1 OR9Q1 STAB1 ALAS2 EBF2 ACOXL CCDC158 SLC6A13
APOC4 HUS1B IDI2 SLC38A8 PFN4 ORM2 TSPAN13 POU4F1 SERPINB3 BHMT SLC36A2 GPR62 PRR35 C2CD4B BAHCC1 EVPLL ISLR VWA7 TEKT2 GRIN3A CFAP47 CHST5 CFP CLCNKB ACAN
CHRM4 TMEM215 GCM2 INPP5E RBM12B TGM1 PIK3R6 TRPM2 ITIH6 CACNG3 MAPK11 LOXL4 PTGDR CARNS1 TCF4 MYO1E ERFE SPDYE6 FOXJ3 MOSPD1 HRK SLC26A7 LIMCH1 HBS1L DDAH1
FNDC5 HTR4 TIE1 ZC3H8 ARL6 MTRFR ASPH SCAI YME1L1 TSPAN14 EXOC3 LOC124904542 TANGO2 UTS2B KIF12 APCDD1 ZSWIM7 NEMP1 PATJ MICU1 ACACB MBTPS2 THRB SMG1 CDC27
AHCYL2 SLC35G2 ESRP1 VSIG10 ANKRD18B MVB12A TTC32 SUGCT BORCS5 BCL2L14 MKNK1 ZNF860 ZNF304 TMEM260 FABP6 CEP290 CMYA5 THBS1 SMYD4 B4GALT5 ZNF341 TRAFD1 ADAMTS15 INTU FOXN3

Decreased expression (155):
CPLANE2 GSTM2 PRCD IQCN LDB3 MCAM MDGA1 NEMP2 TMEM204 CD300A EPHX4 IFT172 NDRG1 APLN CUTC ZNF467 MUSK GABRA1 PLGLB1 CYP2C19 C10orf90 AGBL4 TTC36 SOX30 FLNC
ALDH1A2 SCIN TMC8 CLCN1 TSSK6 GNAI3 RPS6 TMPRSS9 TMPRSS6 RPL15 LPIN3 SCN4B DDC TMOD4 CCN5 SPACA9 SHPRH TBX10 MDK RPS14 TMIE DSG1 POLR2C AIFM1 ARHGEF33
PRR4 CTNNBL1 THOC6 SLC35A2 MINAR2 BATF2 LYPD3 DNAJC10 AARSD1 UBXN10 CXCR2 MRPL14 HSPA1L C20orf144 KLK4 CD248 SEL1L2 NR1D1 PRSS51 TMEM61 ZMYND12 MOG RPS6KB2 CDH15 RASGEF1C
AMH LMOD1 APBB3 NCR3LG1 EMC6 KBTBD8 SRSF6 NFYC SET INPP5A DHX37 CCNB1IP1 ZNF469 GRID1 C7orf78 PLAC8 SYPL2 HACL1 GPR180 SLC25A23 ZNF222 ZNF254 AKAP9 IGSF5 TSG101
PRMT2 RXRB DYRK1B NREP ORC5 ENO1 FKBP1A SAMD14 RBM42 HRH3 TIMM29 SLITRK4 BFAR RHOV CPM ELN SATB1 GARIN2 HGH1 LRRIQ1 EPCAM CD200R1 SERINC1 PLEKHA2 DHX33
CLDN4 NHEJ1 ZFPL1 PDGFRL INTS6L MRPS22 NRIP3 DDX46 ANTKMT CNKSR2 TP53RK TSPAN33 TAOK3 FUBP3 RPS27A ZNF708 SLC25A16 PGRMC1 SSC4D SEC14L1 CFL2 MRPL21 GJC1 PSMA5 USP2
MT2A EFTUD2 CCT5 TUBA1B SEC14L5

Set: PEX2
peroxisomal biogenesis factor 2. This gene encodes an integral peroxisomal membrane protein required for peroxisome biogenesis. The protein is thought to be involved in peroxisomal matrix protein import. Mutations in this gene result in one form of Zellweger syndrome and infantile Refsum disease. Alternative splicing results in multiple transcript variants encoding the same protein. [provided by RefSeq, Jul 2008] (NCBI Entrez Gene Database, 5828)
